Gene list: Thp1 Shrna Knock-Down Ruvbl2 GSE105253 1
Species: Homo sapiens
Database: Enrichr library RNAseq Automatic GEO Signatures Human
Study: GSE105253
Set type: genes differentially expressed between conditions of a GEO RNA-seq study

Up-regulated or higher (250):
SLC25A19, SMARCC1, RPL23, RPL26, POLA1, SYMPK, VIT, SLC25A5, MCM5, RPS18, EEF1A1, CDC6, RPL7, KIFC1, AKR7A2, EBNA1BP2, UBA2, RPS27A, AFG3L2, RPS6, RPL39, KCNQ4, RPLP2, CHAF1A, HNRNPA1,
RPL21, RP11-572P18.1, EEF1B2, PACSIN3, CENPM, MAPK6, CTSV, GLO1, CARM1, CLNS1A, IMPA2, RPSA, UBE2C, CPNE7, SERBP1, SLC16A1, RUVBL2, NUSAP1, PGLS, RNF144A, RPL11, TCOF1, TUBB, RPL4, UCP2,
CBX3, TMPO, CCNA2, TAF9, TMEM97, BCL2, RPL10, UHRF1, RPS12, CEP78, NONO, HMGB2, SRSF1, PABPC1, CHML, MCM6, USP1, DNMT1, HNRNPR, DSC3, KPNB1, NPM1, TUB, KHSRP, PPA1,
ZWINT, TDP1, JADE1, FOXM1, H2AZ1, PAXIP1, PLAC8, TGIF2, LPL, IPO5, NSD2, FBXO4, RACK1, MSANTD3, EIF2D, ZFP91, C19orf48P, PAICS, TRIM65, C4orf46, AP1S3, PTMA, PRPS2, HMGN2, RAD1,
STMN1, XTBD1, UGT3A2, RPS25, CSE1L, MPZL1, PPIP5K1, BUB3, DTYMK, RPS28, SMARCE1, NUCLEOLIN, CENPU, HNRNPA2B1, BMP8B, DIPK1B, GAMT, RPL12, HGH1, MIF4GD, PA2G4, FASN, SLBP, SLC38A5, NUDT2,
JAGN1, MAZ, CSTA, TCF3, YEATS4, MCM3, FLT3, RPL32, CDC45, RPS3, PKP2, SFXN2, RPS19, PPP1R14B, CHDH, XRCC3, HPRT1, SLC25A10, TAF9B, RAD21, MSH6, SOX12, GCSH, NAP1L1, RPL23AP42,
HNRNPD, RPL30, PCNA, ARHGAP19, PXMP2, CIDEB, CHD1L, PLK4, HMGA1, MCM4, PABPC4, MTG1, RPS20, RPS17, RPS4X, PYGL, ARHGEF6, RPL5, ANP32B, PUS7, CTNNAL1, SNRPA, RPS8, RPL8, GAS6,
TIPIN, RBFA, RPL14, LAMP5, GUF1, NME1, ARHGAP11A, MEIOB, LMNB1, RFC3, RRM2, ABHD14B, RCC1, RPS10, RBMX, RPL3, TCFL5, TXNDC5, WDFY1, EEF1G, HSP90AB1, RPS27, LMNB2, SKA2, ANP32E,
IMPDH2, TK1, LIG1, PCLAF, DNAAF5, RPL17, RPS3A, CDKN3, SSRP1, NAGA, HMGN1, APRT, RRM1, ACOT7, EEF1AKMT1, CCDC18, TRIP13, HNRNPH3, NUCKS1, B4GALT2, MCM7, SET, RBM28, WWC1, TYSND1,
RPLP0, ACY1, FBL, TYMS, CD302, PUDP, RPL6, GMPS, RPL31, HMGB1, NT5DC2, MTA1, RPL13A, GSTM1, LPAR4, RPL38, RPS23, FBXO45, DNAJC21, RPL9P8, RPL7A, AURKB, MTARC1, RPL35, MYBL2

Down-regulated or lower (250):
ABCA7, ABCC10, ABCD4, ABHD4, ABLIM3, ABTB1, ACOT2, ACTN1, ADAM17, ADAM9, ADCY4, AIFM3, AKAP8L, AL513122.2, ANAPC2, ANTXR1, AOC1, AQR, AREL1, ARFGAP1, ARHGEF10L, ASAH1, ATG4B, ATP6AP2, ATP6V0A1,
ATP6V1D, ATP6V1E1, ATP6V1H, ATP8B1, B2M, BTK, C21orf91, C6orf89, CAP1, CC2D1B, CD164, CD52, CD63, CD99, CDK11A, CDK18, CENPT, CEP57L1, CERS5, CES1, CLCN5, CLN3, CNDP2, CNKSR3, COL9A2,
CORO1C, CORO2B, CPEB4, CRACR2B, CSRP1, CTSD, CTSL, DAB2, DCAF5, DDX60L, DGKG, DLL4, DMAP1, DNAJB2, DOK3, DPH7, DPYD, DTNA, DUSP4, EIF2AK2, EMC3, EPAS1, EPSTI1, ERP44, F2RL3,
FAF2, FCER1G, FIG4, FLNB, FUCA1, FXYD5, GLMP, GOLGA7, GORASP1, GPA33, GSN, GTF2IP20, GUK1, HACD4, HCK, HCST, HECTD3, HELZ2, HEXIM1, IER5L, IFI16, IFI44, IFI44L, IFI6, IFIT1,
IFITM1, IFITM3, IL16, IL17RE, IQSEC2, IRF7, IRF9, ISG15, ITGAM, ITGAX, ITM2B, KBTBD11, KCNJ2, KCNMB1, KCTD10, KHDRBS2, KIAA0040, KIF13B, KLHL20, LAMP1, LASP1, LEPR, LILRB2, LOX, LPCAT2,
LRP10, MAML3, MBNL1, MED28, MMP19, MMP2, MOV10, MROH6, MVP, MX1, MYL12A, MYL6, MYL9, MYO1F, MYO6, NAPA, NCKAP1L, NEU1, NHSL1, NOP9, NPTN, NXF3, OAS1, OAS2, OAS3,
OASL, OPTN, PARP14, PARP9, PDE1B, PICALM, PICK1, PILRB, PIP4K2C, PLEKHM1, PML, PRKCA, PRPF3, PRPF6, PRR16, PSAP, PTGS1, QSOX1, RAB13, RAB29, RANBP9, RBM47, RDH10, REC8, RENBP,
RP11-468E2.4, SAXO4, SDCBP, SEC16B, SEC23IP, SECISBP2L, SERINC1, SERPINI1, SESN1, SGPP1, SH3BGRL3, SHISA4, SIGLEC1, SIGLEC7, SLC16A5, SLC25A36, SLC27A3, SLC31A1, SLC67A1, SLC67A1-AS, SLC9A1, SMPD1, SNRNP200, SNX11, SNX19,
SP140L, SPRING1, ST14, STAP1, STARD3, STAT1, STAT3, STAT5A, STX4, STX7, STYXL2, SYNJ1, SYTL3, TCHH, TENM3, TG, TGFB1I1, TGFBR2, TIMP1, TLN1, TMEM127, TMEM161B, TMEM175, TMTC1, TNFAIP2,
TNFRSF11A, TNFRSF14, TNFRSF1B, TNRC6B, TNXB, TPBG, TPCN1, TPM2, TSPOAP1, TUBG2, TUT7, TXN, TYROBP, USP2, UXS1, VCL, VSIR, VWA5A, WSB2, YPEL3, ZFAND3, ZGPAT, ZMAT3, ZNF608, ZSWIM8
